CPC006 HT29 24H-chr 2797-80.0
Homo sapiens, Enrichr library LINCS L1000 Chem Pert

Set type: genes differentially expressed after treatment with a drug or compound
Resource: https://clue.io/

Up-regulated or higher (225):
NPRL3, AKR1A1, ERAP1, B3GALT1, ARHGAP28, TFDP2, CCR3, GPR22, CCNI, DNAI2, CDK13, CCL25, PCDH7, CAPG, COL8A2, EPHA3, DDX18, INTS3, APOE, EP300, ADCY2, EPOR, SND1-IT1, IL17RC, QPCTL,
PMP22, HUS1, NPBWR2, DNMT3L, CRBN, GALR2, APOB, CBX7, BAZ2B, AKR1C2, DDX31, CBX6, CD58, BNC2, FOXRED2, OR2B2, RAC2, ABCA1, HSD17B11, SPACA9, ALDOB, HEMK1, ESR1, GTSE1, SLC27A3,
TMEM50A, ANKRD17, INPP5D, VWA7, CAV3, TBC1D1, ASB6, LSM14A, PLS1, MVB12B, ERLIN1, PKP3, CPD, F13B, CENPI, CLDN7, HEXB, ERBB4, BCKDK, HSPG2, MPC2, ENTPD4, PLCE1, ARID1A, EMC7,
ZNF814, BTG3, CCDC106, ACAP1, AMT, ATAD2, GART, FAM53C, GTPBP8, CCKAR, DCAF10, ASRGL1, GTF2H2B, PPARG, CLDND1, ALDH1L1, JPT2, FGFR2, RTN3, CHD1L, STAC, FMO3, AKT3, ZKSCAN5, BMP3,
CNPPD1, MPIG6B, AGO2, GALNT3, ASF1B, BCLAF1, COX16, EZH1, ANP32A, ENDOU, MARS1, AVIL, CLN3, ARHGEF3, FAM149B1, GGT1, CNOT1, C11ORF48, AGRN, HOMER2, CEP76, AP2B1, CCND2, ICAM3, ATXN2L,
CDKN3, PPP3CA, ALDH7A1, KIF5C, POLD4, ARMC6, CAPZA2, PRKAG2, AIRIM, ZNF813, PHKB, CNTN1, ARIH1, PTK2B, CHRNA9, LOXL1, GRID2, ANKRD12, ABI2, ANKRA2, CDC14A, NRXN2, EPN2, FERRY3, CAV2,
RNF34, EIF3B, APOOL, ACTG1, ACOX1, TAOK2, DYRK2, CBLL1, SMC1A, CAP1, CRCP, APEH, UNC93B1, HLF, DNASE1L2, MNAT1, CACNB2, MAIP1, ABHD2, CAPN10, CDH3, SH3BP5, KBTBD2, AASS, FZD3,
HNF4G, DCN, EDEM3, IRS4, ATXN10, CCR9, ZNF816, PAX4, BCL10, ERGIC3, ADH5, FDFT1, AGA, PTPRF, EOLA1, C6orf62, CTRB2, AK2, CD81, B4GALNT1, NOP14-AS1, BAP1, AKR1B1, CCDC144A, CFH,
CHI3L1, DDX28, EPRS1, GGTLC1, CCHCR1, KCND3, CLEC10A, EIF1AX, INVS, BRD3OS, GABRB3, CAD, ADD3, DPM2, CREB1, GAPDH, CGGBP1, EI24, CDHR1, C5, PMM2, KLF9, ATG9A, JUN, DYNLT1

Down-regulated or lower (263):
ABCC6, ABHD2, ABHD5, ACOT13, ACRV1, ACTA1, ACTR5, ADAM5, ADAMTS2, ADAMTS7, ADCK2, ADCY1, ADCY2, ADGRA2, ADGRE3, ADK, ADRB2, AGGF1, AGK, AKAP8L, AKR1C1, ALAD, ALDH6A1, ALOX12, ALOX12B,
ALOX5, ALPL, AMBRA1, AMD1, AMH, ANKHD1, ANKLE2, ANKRD2, ANO10, ANXA2, ANXA3, AP4S1, APAF1, APOA1, APOBEC3C, APP, APPBP2, ARAP3, ARHGAP26, ARHGDIB, ARHGEF40, ARL1, ARL6IP4, ARMC8, ARMCX5,
ARSB, ASB1, ASB8, ASNS, ASS1, ASTN1, ATN1, ATP2A3, ATP5MJ, ATP6V1D, ATP8B2, ATP8B4, ATRN, AURKA, AXIN1, B4GALT7, BACH1, BBS7, BCAR3, BCL6, BTF3, BTN3A1, BZW1, C14orf93, C7,
CACNA1I, CACNG1, CACNG2, CALD1, CALM3, CALU, CAP2, CAPN1, CARS2, CASP7, CCL18, CCL22, CCNC, CCNK, CCNT2, CD164, CD47, CD80, CD86, CDC123, CDC14A, CDC16, CDC25A, CDH18, CDH2,
CDHR5, CDK10, CDK2, CDKL3, CDKL5, CENPA, CENPN, CES3, CETP, CHERP, CHRNA4, CHST3, CIAO3, CIAPIN1, CLDN11, CLEC5A, CLIC3, CLPP, CLTC, CMA1, CNOT4, CNPY2, COL4A6, COL5A1, COPB2,
COPS8, COX5B, COX6A1, CRISP3, CRK, CRYAB, CRYBB1, CRYZ, CSGALNACT2, CTRL, CTTN, CYP1A1, CYP2C9, DAXX, DBN1, DCAKD, DDB2, DEGS1, DGCR5, DLX4, DMD, DNAJC9, DOCK9, DOT1L, DSC3,
DUSP3, DYNC1H1, EED, EIF4EBP1, ELAVL4, ELMO1, ELOVL5, EPB41L1, EPHA4, ERG28, FBN1, FBN2, FBXW4P1, FCAR, FDPS, FERMT2, FGF18, FOLH1, FOXG1, FPGT, FRAT1, FRAT2, FUT2, FXYD3, GABPB1,
GABRA5, GABRG2, GARNL3, GAS7, GFI1B, GK, GNAS, GNB3, GOLGB1, GPATCH3, GPLD1, GPM6A, GPX1, GPX7, GRK3, GTF2A1, GTF2E2, GUCY1A2, H2AC4, H2AC8, HAMP, HFE, HGC6.3, HMGCS1, HPCA,
HROB, HSPA1A, IKBKB, IKBKE, IL1R1, ITGB5, JMJD6, KCNK15, KIF14, KIFBP, KIR2DS5, KRT31, KYAT3, LAGE3, LAMB4, LBR, LDAH, LHFPL6, LRRC41, LSR, MACF1, NENF, NR1H2, NR4A3, NRAS,
NT5DC2, NTRK2, NUP133, OPRM1, OXCT1, PAFAH1B3, PLCB3, POLG2, PSMB10, PTK2, PTPRC, RAB27A, RBM6, RPL39L, RPN1, RREB1, SACK1E, SATB1, SHC1, SLC26A1, SLC37A4, SOX11, SPAG7, STAT5B, SUGCT,
TDRD3, TFDP1, TGFBR2, TIMM17B, TMT1A, TOR1A, TRAM2, TXNL4B, WASF3, WNT6, ZC2HC1C, ZDHHC6, ZNF862
